BRD-K33770771
Homo sapiens, Harmonizome dataset LINCS L1000 CMAP Chemical Perturbation Consensus Signatures

Set type: small molecule perturbation
Association: gene-small molecule associations by differential expression of gene following small molecule perturbation
Measurement: gene expression by L1000 assay

Increased expression (281):
B4GAT1, TIMP2, RPS6KB2, YBX2, CIRBP, GLB1, C4BPB, PPP1CA, GAA, ETFB, GRIK5, TOP6BL, TSEN34, SLC35C1, ARF5, PHKG2, RAB11FIP1, CYTH3, TP53TG5, CACFD1, POFUT1, GNAI2, PLD2, USP39, BLTP2,
PLA2G2A, SFXN3, DIABLO, IHH, BUD23, ATP6V0B, PDGFB, VAPB, GAMT, NUP93, AGPAT2, ITPKC, MRPS31, PRKAG1, MAVS, C2orf72, LIPE, ASCC1, POU2F2, PQBP1, GET1, PMVK, CCDC92, UNC119, FANCA,
NSG2, LIG1, IL22RA1, SERPINA10, HR, RAD9A, GFUS, PSMD13, ANGPTL8, AIP, ATP6AP1, TM4SF5, MASP1, SCN5A, MUC13, MYBL2, TUBA3D, TFF2, PTCRA, AAMP, MFAP4, GNL1, SNX17, ZC2HC1A, RUNDC3A,
TMUB2, GMPPA, STUM, OXT, REM1, ALS2CL, SLC22A7, POLDIP2, TOM1L2, NADSYN1, DDX50, COLGALT1, ERCC2, AGER, PDCD1, LILRB3, ACADS, TIMM17B, RETSAT, GIT1, MAPK3, PTPN2, MMD, PSMD8, MXD3,
WDR62, USF2, CHPF, ACVR2A, LRCH4, APOA1, LRRFIP2, PDE6G, EXOSC9, ACP2, SIRT2, NADK, KLHDC3, CDK5R1, DCPS, DNM1, KMT2D, PPP2R1A, FNDC4, ZFTRAF1, PCDHB13, SYT5, DSPP, TRPM4, TPD52L2,
MOSPD3, ELK1, WFDC8, PEAK1, IDH3G, PCSK1N, PODXL2, RRAS, TTR, PYY2, KCNG2, LPCAT3, CSK, CIDEC, IKBKG, TNP1, SIGLEC5, LMX1B, NFKBIB, MNMIP1, ARPC1B, BRMS1, LMBR1L, UBE2V1, CORO1B,
EPN1, S100G, KCNK10, CSF3, NSMF, C1QL1, CIB2, DKKL1, HDAC11, TRAFD1, F2, ARHGAP4, COG4, TUT1, TGM3, SIDT2, PCDH1, ARNT, ZFHX2, THOC1, ACVR1B, NUDT3, EML2, PHF7, KLHL36,
TCAP, APOBEC3F, SLC12A4, CTSD, AKT1, EIF4A1, ZFPL1, CRIP2, GJA8, RNF141, TNFRSF1B, TONSL, EMD, TOLLIP, LCN1, OASL, SLC9D1, SLC67A1, BARX2, EEF1AKMT2, SEC61A1, APC2, ABCG4, PCDHB12, NAPG,
HTATIP2, RECQL5, TSR2, ADAM15, MVP, CCK, PCYT2, ADGRB1, RHOD, EXD3, ANPEP, TGM5, GDPD2, DECR1, ERP29, TSG101, NCBP2, FBLN2, VRK3, TREX2, GDAP1L1, OVOL1, IL10RB, PCDHB6, PEX2,
TUBA8, FAAP24, AK1, ERCC1, KCNQ1DN, RMDN1, PTGIR, NR0B2, AMDHD2, UBE2S, PAPPA, AGT, GMFB, ZNF821, HNF1B, FGF21, IBA57, ECHS1, TJP3, APOC3, ASIC4, HNF1A, RPS9, DNPEP, GFRA2,
APOA4, KANK3, SNX2, DBH, AOPEP, MATN4, SAMD4B, PPIH, MAP3K10, ACKR3, ASIP, CLEC10A, PADI1, P2RX3, LRRC20, CLDN5, WSB2, PUS3, DNASE1L2, MLXIPL, GUCA1B, ITPK1, ZSCAN2, SLC38A12, IL36A,
ARPC4, HNRNPUL2, PSAP, WIF1, BCAP31, MATN1

Decreased expression (288):
ZNF74, RYR3, KANK1, UBE2G1, CCDC82, ANKRD6, GABRA4, TAS2R8, LRRC37A4P, PLAAT4, GTPBP10, DENND4A, MYO3A, CSF3R, IQCH, MTAP, SLC27A6, TRIM10, RAB36, IL2RB, PPBPP2, ZSCAN32, TOPORS, TEX15, CAPN6,
RGSL1, KLRG1, CES3, POU2F3, MLLT3, RUNX2, IFNA21, SPTA1, NUFIP1, HEXA-AS1, REXO2, SLC14A1, AGTR2, GJA1, GOLGA6A, ERMAP, IKZF2, SCARF1, RIC3, GNAT3, CST7, IFNA16, GSAP, ATG10, HLA-DQA1,
ZNF93, NMBR, DNAI4, AKAP5, OR2B2, CYP2B6, ATP8B4, MAPK10, PEX1, P2RY1, TCP10L, WWOX, CXCL10, ZFP2, TAS2R16, KIF13A, SLC22A4, KIAA1549L, LDHB, HNRNPA3P1, NOX4, RFX7, ADAMTS20, DDX17, PPFIA4,
CDCP1, ANXA1, SLC16A2, PSG9, HCN4, OR2J3, HTR4, JAKMIP2, C2CD3, RRN3, MGAT4C, MAGIX, ZBED4, AQR, SRPK1, MTMR7, FOXE3, GYPA, KLF1, GFI1B, TRPM3, KCND3, TAAR2, FAM234B, LINC00474,
CSF2RB, IFNA10, SOCS6, PLA2R1, IFNA14, ZNF675, SYN3, THSD4, LCP2, CDKL1, DRD1, ANKRD34C, ZNF695, NANOG, OR6A2, LAG3, CD74, NPHP1, ARHGEF12, UCP1, TULP2, KRT32, CDH1, ZNF235, CHRM2,
DENND1B, ABCC9, ATF7IP, GNL3L, ZIC4, KCNJ14, GDF3, TSGA10, MAPK1, MINAR1, ESR1, KLF8, USP34, IL2RG, GRIN2B, RASGRP1, KNL1, RPA4, TMEM158, CYP26A1, ZNF227, KCNMA1, LRRTM4, VLDLR, EIF4ENIF1,
PPP1R9A, DIAPH3, ZNF81, SLC9A7, SOS1, CEP350, ABCD2, APOC1, MS4A2, YWHAH, ESRRG, TNP2, ZNF273, KCNN2, KLRB1, IKZF3, KCNA3, ZNF287, EVC, PDE12, LRP5L, GGT1, ITGB1BP2, GS1-600G8.3, ZNF254,
GSPT2, ZNF549, NEU3, KLHL3, AUTS2, SBSPON, MED13, ADAM30, FXN, PSG3, MMP27, BBOX1, MEIS2, SYCE1L, CDC42BPA, CDADC1, SLC22A11, OR2B6, IFNA5, ZNF345, YAP1, TMEM147-AS1, SPIN2A, MINPP1, ELK4,
SLC17A1, CYP24A1, PTPN4, SEMG1, ST8SIA3, GCLC, CRTC3, FAM135A, IFNA7, SPTLC3, FSCN1, CAPRIN2, ZNF674, ZNF682, G6PC2, MYH15, HRH4, LNPEP, KANK2, MCHR1, CDC27, LGR5, GUCY2F, POLR3E, PRF1,
HBS1L, JHY, RASA2, RARS1, XCR1, MC2R, ADAMTS6, KPNA5, CYP2A6, SPACA1, BPESC1, CLCA3P, PMFBP1, CDH7, MRPS14, DENND4C, RREB1, RBM41, SMG8, ADGRF5, TENM1, DLG2, PPP4R2, CD96, DNAJC28,
CDC14A, NUP153, ADCY10, RBFOX2, ZNF702P, PTGDR, IFNA8, LY6G5C, PIK3R5, ZNF34, PI15, TAS2R3, CYP11B1, PALB2, SH3TC2, ZNF280B, IFNA4, MUC7, KRT38, CST2, TAS2R9, PARP8, HLA-DRB1, ZNF234, ZFX,
ZBTB33, PCDHB1, OLAH, HSPA9, CD33, HLA-DRA, CDH4, AZGP1P1, SKAP1, ARHGAP22, SATB2, PLEKHS1, LINC01278
